Organism: Homo sapiens
Source: Harmonizome dataset CMAP Signatures of Differentially Expressed Genes for Small Molecules
Set type: small molecule perturbation
Association: gene-small molecule associations by differential expression of gene following small molecule perturbation
Measurement: gene expression by microarray

Increased expression (98):
- HOOK2 (hook microtubule tethering protein 2)
- MAPK10 (mitogen-activated protein kinase 10)
- SLC11A1 (solute carrier family 11 member 1)
- EIF4E (eukaryotic translation initiation factor 4E)
- EPB41L5 (erythrocyte membrane protein band 4.1 like 5)
- C4BPA (complement component 4 binding protein alpha)
- CEP170B (centrosomal protein 170B)
- ZC3H12A (zinc finger CCCH-type containing 12A)
- PDE8B (phosphodiesterase 8B)
- ZNF623 (zinc finger protein 623)
- HFE (homeostatic iron regulator)
- DHFR (dihydrofolate reductase)
- GSDMD (gasdermin D)
- RRP15 (ribosomal RNA processing 15 homolog)
- GNA11 (G protein subunit alpha 11)
- RAB11FIP3 (RAB11 family interacting protein 3)
- SAP18 (Sin3A associated protein 18)
- FAM89B (family with sequence similarity 89 member B)
- IGLJ3 (immunoglobulin lambda joining 3)
- ATG4B (autophagy related 4B cysteine peptidase)
- GDPD5 (glycerophosphodiester phosphodiesterase domain containing 5)
- TM7SF2 (transmembrane 7 superfamily member 2)
- TLK2 (tousled like kinase 2)
- RAB11B (RAB11B, member RAS oncogene family)
- WRN (WRN RecQ like helicase)
- RASAL1 (RAS protein activator like 1)
- NET1 (neuroepithelial cell transforming 1)
- IL27RA (interleukin 27 receptor subunit alpha)
- DIP2C (DIP2 acetate--CoA ligase C (putative))
- CC2D1A (coiled-coil and C2 domain containing 1A)
- TXNL4A (thioredoxin like 4A)
- E2F4 (E2F transcription factor 4)
- RPL23AP32 (ribosomal protein L23a pseudogene 32)
- MINDY1 (MINDY lysine 48 deubiquitinase 1)
- ZNF609 (zinc finger protein 609)
- HBB (hemoglobin subunit beta)
- BAZ2A (bromodomain adjacent to zinc finger domain 2A)
- PPM1A (protein phosphatase, Mg2+/Mn2+ dependent 1A)
- BCL2L14 (BCL2 like 14)
- NIP7 (nucleolar pre-rRNA processing protein NIP7)
- POLD4 (DNA polymerase delta 4, accessory subunit)
- MBIP (MAP3K12 binding inhibitory protein 1)
- EMX1 (empty spiracles homeobox 1)
- DNAJC1 (DnaJ heat shock protein family (Hsp40) member C1)
- ITPR2 (inositol 1,4,5-trisphosphate receptor type 2)
- SLC7A9 (solute carrier family 7 member 9)
- EML2 (EMAP like 2)
- TRIM22 (tripartite motif containing 22)
- ZNF280D (zinc finger protein 280D)
- TRIM14 (tripartite motif containing 14)
- ZNF721 (zinc finger protein 721)
- LIN7C (lin-7 cell polarity scaffold C)
- RTF1 (RTF1 homolog, Paf1/RNA polymerase II complex component)
- RBMS1 (RNA binding motif single stranded interacting protein 1)
- RRP1B (ribosomal RNA processing 1B)
- PIK3IP1 (phosphoinositide-3-kinase interacting protein 1)
- CD1D (CD1d molecule)
- DAXX (death domain associated protein)
- TGFB3 (transforming growth factor beta 3)
- PPP2R5C (protein phosphatase 2 regulatory subunit B'gamma)
- ECT2 (epithelial cell transforming 2)
- CD82 (CD82 molecule)
- ATP2C1 (ATPase secretory pathway Ca2+ transporting 1)
- AP5Z1 (adaptor related protein complex 5 subunit zeta 1)
- RARB (retinoic acid receptor beta)
- ERCC4 (ERCC excision repair 4, endonuclease catalytic subunit)
- ZKSCAN3 (zinc finger with KRAB and SCAN domains 3)
- BAG4 (BAG cochaperone 4)
- SLITRK5 (SLIT and NTRK like family member 5)
- GJB1 (gap junction protein beta 1)
- TRIM3 (tripartite motif containing 3)
- CAMKV (CaM kinase like vesicle associated)
- LILRB3 (leukocyte immunoglobulin like receptor B3)
- PARG (poly(ADP-ribose) glycohydrolase)
- SLC2A5 (solute carrier family 2 member 5)
- SRGN (serglycin)
- ZNF468 (zinc finger protein 468)
- ZNF250 (zinc finger protein 250)
- PITPNA (phosphatidylinositol transfer protein alpha)
- VPS37B (VPS37B subunit of ESCRT-I)
- PRELID3B (PRELI domain containing 3B)
- SGSM3 (small G protein signaling modulator 3)
- HIKESHI (heat shock protein nuclear import factor hikeshi)
- PTK2 (protein tyrosine kinase 2)
- RPS9 (ribosomal protein S9)
- PDE8A (phosphodiesterase 8A)
- NPIPB15 (nuclear pore complex interacting protein family member B15)
- SMO (smoothened, frizzled class receptor)
- GNRH2 (gonadotropin releasing hormone 2)
- PNISR (PNN interacting serine and arginine rich protein)
- LRRC37A2 (leucine rich repeat containing 37 member A2)
- PRDM11 (PR/SET domain 11)
- NACA (nascent polypeptide associated complex subunit alpha)
- CAPN10 (calpain 10)
- MYCL (MYCL proto-oncogene, bHLH transcription factor)
- SNX19 (sorting nexin 19)
- ALPK1 (alpha kinase 1)
- PHLDB1 (pleckstrin homology like domain family B member 1)

Decreased expression (99):
- DUSP5 (dual specificity phosphatase 5)
- SLC27A5 (solute carrier family 27 member 5)
- TBC1D2B (TBC1 domain family member 2B)
- RBM28 (RNA binding motif protein 28)
- RPRD1A (regulation of nuclear pre-mRNA domain containing 1A)
- BAP1 (BRCA1 associated deubiquitinase 1)
- CTDP1 (CTD phosphatase 1)
- GMEB1 (glucocorticoid modulatory element binding protein 1)
- CENPT (centromere protein T)
- PBX3 (PBX homeobox 3)
- SLC22A14 (solute carrier family 22 member 14)
- MNS1 (meiosis specific nuclear structural 1)
- PPP1CC (protein phosphatase 1 catalytic subunit gamma)
- CHAF1B (chromatin assembly factor 1 subunit B)
- C3 (complement C3)
- TRMT2A (tRNA methyltransferase 2A)
- HTT (huntingtin)
- TFAP4 (transcription factor AP-4)
- PGLYRP4 (peptidoglycan recognition protein 4)
- CSTF3 (cleavage stimulation factor subunit 3)
- MGRN1 (mahogunin ring finger 1)
- SLC38A12 (solute carrier family 38 member 12)
- CHPT1 (choline phosphotransferase 1)
- GIT1 (GIT ArfGAP 1)
- TET3 (tet methylcytosine dioxygenase 3)
- KIFC1 (kinesin family member C1)
- FBXW7 (F-box and WD repeat domain containing 7)
- ITGAE (integrin subunit alpha E)
- YJU2 (YJU2 splicing factor homolog)
- PEX12 (peroxisomal biogenesis factor 12)
- LRPAP1 (LDL receptor related protein associated protein 1)
- ZCCHC24 (zinc finger CCHC-type containing 24)
- IFITM3 (interferon induced transmembrane protein 3)
- SUN2 (Sad1 and UNC84 domain containing 2)
- MON1B (MON1 vesicular trafficking associated B)
- TFB2M (transcription factor B2, mitochondrial)
- PEF1 (penta-EF-hand domain containing 1)
- ZCCHC8 (zinc finger CCHC-type containing 8)
- ASB8 (ankyrin repeat and SOCS box containing 8)
- KBTBD11 (kelch repeat and BTB domain containing 11)
- NUDT6 (nudix hydrolase 6)
- SEC24C (SEC24 homolog C, COPII component)
- SMAD7 (SMAD family member 7)
- ZNF606 (zinc finger protein 606)
- ILK (integrin linked kinase)
- CLDND1 (claudin domain containing 1)
- TMED1 (transmembrane p24 trafficking protein 1)
- BEX1 (brain expressed X-linked 1)
- CALCOCO1 (calcium binding and coiled-coil domain 1)
- RASSF7 (Ras association domain family member 7)
- SINHCAF (SIN3-HDAC complex associated factor)
- PUS7L (pseudouridine synthase 7 like)
- ADM (adrenomedullin)
- TBL1XR1 (TBL1X/Y related 1)
- CPSF4 (cleavage and polyadenylation specific factor 4)
- OR2C1 (olfactory receptor family 2 subfamily C member 1)
- NVL (nuclear VCP like)
- CHRNA2 (cholinergic receptor nicotinic alpha 2 subunit)
- UBXN6 (UBX domain protein 6)
- HSPB1 (heat shock protein family B (small) member 1)
- DDX54 (DEAD-box helicase 54)
- TMEM127 (transmembrane protein 127)
- PAK1IP1 (PAK1 interacting protein 1)
- CDK6 (cyclin dependent kinase 6)
- MRPL33 (mitochondrial ribosomal protein L33)
- CWF19L1 (CWF19 like cell cycle control factor 1)
- FANCF (FA complementation group F)
- ZNF432 (zinc finger protein 432)
- RNF111 (ring finger protein 111)
- SLC19A2 (solute carrier family 19 member 2)
- BBC3 (BCL2 binding component 3)
- TMBIM1 (transmembrane BAX inhibitor motif containing 1)
- ERF (ETS2 repressor factor)
- ZNHIT2 (zinc finger HIT-type containing 2)
- RPL39L (ribosomal protein L39 like)
- POGLUT2 (protein O-glucosyltransferase 2)
- TERT (telomerase reverse transcriptase)
- ABHD3 (abhydrolase domain containing 3, phospholipase)
- UBAC1 (UBA domain containing 1)
- TRAPPC12 (trafficking protein particle complex subunit 12)
- COG7 (component of oligomeric golgi complex 7)
- AP1B1 (adaptor related protein complex 1 subunit beta 1)
- TAF4B (TATA-box binding protein associated factor 4b)
- TM9SF2 (transmembrane 9 superfamily member 2)
- USP20 (ubiquitin specific peptidase 20)
- RPS6KA4 (ribosomal protein S6 kinase A4)
- CLK3 (CDC like kinase 3)
- LAMP5 (lysosome associated membrane protein 5)
- MSL1 (MSL complex subunit 1)
- ATAT1 (alpha tubulin acetyltransferase 1)
- TRPC4AP (transient receptor potential cation channel subfamily C member 4 associated protein)
- TENT5A (terminal nucleotidyltransferase 5A)
- ZBED1 (zinc finger BED-type containing 1)
- ZBTB48 (zinc finger and BTB domain containing 48)
- PCOLCE2 (procollagen C-endopeptidase enhancer 2)
- NIF3L1 (NGG1 interacting factor 3 like 1)
- OVGP1 (oviductal glycoprotein 1)
- EPB41L2 (erythrocyte membrane protein band 4.1 like 2)
- C11orf68 (chromosome 11 open reading frame 68)

Gene list: piroxicam-1405
